Organism: Homo sapiens
Source: Enrichr library Sciplex Drug Perturbation Signatures 2025
Set type: genes differentially expressed after treatment with a drug or compound
Resource: https://jaspar.elixir.no/

Up-regulated or higher (500):
ABHD3, ABLIM1, ACLY, ACOT9, ACOX1, ACTG1, ACTR1A, ACTR2, ADCY8, ADGRG6, ADPGK, AGR2, AK4, AKR1B10, AKR1C2, AKR1C3, ALDH3A1, ALDH3B1, ANAPC16, ANKIB1, ANO10, ANP32A, ANXA11, AP2A2, APLP2,
APRT, ARHGAP21, ARL4C, ARL6IP1, ARMC8, ARPC3, ASPM, ATAD2, ATAD5, ATG10, ATP13A3, ATP1A4, ATP2A2, ATP2B1, ATP6AP1, ATP7A, ATP8B1, ATRX, BANP, BCAS1, BCAS3, BICC1, BIRC5, BLTP1, BMS1,
BPTF, BRCA1, BRD1, BRD4, BRI3BP, BSG, BTN3A3, BTRC, C1D, CALM2, CALR, CANX, CAPNS1, CBX1, CBX5, CCND3, CCNI, CCNT1, CCT3, CCT5, CCT7, CD109, CD151, CD99L2, CDC27,
CDC42BPA, CDC50A, CDK6, CDKL5, CEACAM6, CENPF, CENPK, CENPP, CFDP1, CFH, CHD4, CHID1, CHLSN, CHPT1, CHURC1, CLASP2, CLPTM1, CLSTN1, CLU, COL26A1, COL4A5, COMMD10, CORO1B, COX5A, COX5B,
COX6A1, COX8A, CPLX2, CPNE4, CPSF7, CRK, CRTAP, CSNK1G3, CST3, CTNNA1, CTSD, CTTN, CUX1, CYREN, CYRIB, DDOST, DDX18, DENND5B, DESI2, DGKH, DMWD, DNAJC22, DNM2, DOCK4, DRC8,
DSG2, DST, DSTN, EBF1, EBPL, ECE1, ECPAS, EIF2S3, EIF3A, EIF4G1, EIF4G3, EIPR1, ELOVL1, ELP4, EMC10, EML4, EMSY, ENPP1, ENSA, EPB41L1, EPC1, EPHX2, ERN1, ESYT2, EXO1,
EXOC4, EXOC6B, F5, FADS2, FAM177A1, FAM91A1, FASTKD1, FAT1, FBXL17, FBXL20, FBXL5, FBXO17, FCHSD2, FKBP3, FNDC3B, FOXO3, FTH1, FTL, G6PC3, GALM, GALNT10, GANAB, GAPDH, GCN1, GCNT2,
GGNBP2, GLRX, GNAQ, GNB5, GPRC5A, GPRIN2, GPX2, GRN, GSPT1, GSTP1, GULP1, GYS1, H2AZ2, HACD3, HIPK2, HJURP, HNRNPA1, HNRNPU, HSP90AA1, HSP90AB1, HSP90B1, HSPA5, HSPB1, HUWE1, ID3,
IFT54, IGF1R, IGFBP3, IGFBP7, INTS10, IQGAP1, IRF2BP2, ITFG1, ITGA2, ITGA6, ITGB1, KANSL1, KCTD3, KDM2A, KDSR, KHDRBS1, KIAA0319L, KIAA1217, KIDINS220, KIF21A, KIF23, KIF3B, KIF4A, KPNA6, KPNB1,
KRT8, KRT81, KSR1, KTN1, LAMC1, LDHA, LDHB, LEMD3, LEPROT, LITAF, LMAN2, LMBR1, LOC112694756, LPP, LRCH1, LRP10, LRRFIP1, MACF1, MAGI3, MAP1B, MAP2K5, MAP4, MARCKS, MARK3, MBD5,
METRN, MGME1, MGRN1, MGST1, MKI67, MPDU1, MREG, MRFAP1, MTFMT, MTG2, MUSK, MYDGF, MYH9, MYLK, MYO5C, NAMPT, NAXE, NCAPD2, NCAPG2, NCKAP1, NCOA2, NCOA3, NDUFB2, NDUFS1, NDUFS4,
NEB, NECTIN2, NELFE, NEO1, NETO2, NOLC1, NPTN, NR3C1, NSRP1, NXPE3, OSMR, P4HB, PARD3, PARP16, PCDH9, PCSK5, PDCD6IP, PDIA4, PDIA6, PDLIM5, PECR, PERP, PHGDH, PHKB, PHPT1,
PIGU, PIK3R4, PKM, PKN2, PLEKHA6, PLEKHM2, POLR2L, PPP1R12A, PPP3CA, PPP4R3B, PRAG1, PRCP, PRDX5, PRKRIP1, PRPSAP2, PRR11, PRRC2B, PRSS23, PSMA7, PSMB5, PTBP3, PTGS2, PTMA, PUM1, QARS1,
QSOX1, RAB10, RANBP10, RAPGEF1, RBBP6, RBM28, RHOC, RHOT1, RLF, RNF103-CHMP3, RNF214, RNF38, ROBO1, RPGR, RPGRIP1L, RPL13A, RPL18, RPL18A, RPL31, RPL38, RPLP0, RPLP1, RPLP2, RPS14, RPS17,
RPS2, RPS21, RPS27A, RPS28, RPS6, RPS8, RPSA, RRBP1, RSL24D1, RTN4, RTTN, S100A10, S100A4, SANBR, SAP30BP, SCAI, SCARB1, SCD, SEC61A1, SEC63, SEL1L, SEMA3A, SEMA3C, SEPTIN10, SERPINA2,
SETX, SGCD, SGPP1, SH3D19, SHTN1, SIN3A, SKA2, SLC12A2, SLC25A1, SLC25A21, SLC30A5, SLC38A1, SLC39A1, SLC39A10, SLC3A2, SLC6A4, SLC7A5, SLF2, SLIT3, SMC1A, SMC4, SMYD3, SNU13, SNX13, SNX17,
SNX9, SOAT1, SOX9, SP3, SPATA17, SPINT2, SPRED2, SRC, SSR3, ST8SIA4, STAT1, STK38, SYNGR2, TAF3, TALDO1, TANGO6, TARS1, TBC1D20, TCEA1, TFAP2A, TFPI2, TFRC, TGFB1, TLK1, TLK2,
TM4SF1, TM4SF20, TMBIM6, TMED10, TMED2, TMEM120B, TMEM161A, TMEM167A, TMEM44, TMEM87B, TMEM94, TMSB10, TMSB4X, TMX1, TNFRSF10A, TNFRSF10B, TNPO2, TNRC18, TOB1, TPD52L1, TPI1, TRA2B, TRIM56, TRIM9, TRIOBP,
TRMT112, TSEN2, TSG101, TSR1, TTC6, TTF1, TTLL10, TUBA1B, TUBB, TUFM, TXN2, TYW3, U2SURP, UBB, UBE2D3, UBL4A, UBQLN1, UCK2, UQCR11, USP21, USP28, USP47, USP9X, VCL, VGLL4,
VIRMA, VKORC1L1, VPS13A, VPS72, WDPCP, WDR26, WDR75, WIPI2, WNK1, WNT7B, WSB1, WWOX, XIAP, XRCC5, XRN2, YWHAB, YWHAE, ZC3H4, ZDHHC21, ZEB1, ZNF142, ZNF146, ZNF280D, ZNHIT6, ZYG11B

Down-regulated or lower (499):
EPS8, PPP6R2, YWHAZ, MLPH, ZFAND6, MBD4, CHD8, CLIP2, IMMP2L, LMNA, VMP1, CXXC5, BCAT2, KDM6A, ZSWIM7, PRKCA, MAST2, PAN3, TNRC6B, ATP11C, ERC1, DDX46, HDLBP, SDCCAG8, USP48,
MGLL, RBM26, NR1D2, VPS54, R3HDM1, MBTD1, RBMS1, MAP4K4, TCF25, NPAS2, NANS, SREK1, SENP6, PPP1R9A, MINK1, NFAT5, AK1, SCAMP2, CHKA, TJP1, TM2D1, LARP1B, WDR73, SMARCA1, TANC2,
MYO9A, GPHN, MPHOSPH10, TRAF3, GPCPD1, RARS1, VPS13C, NSMCE2, ZZZ3, SERINC3, SETD5, ETV6, RACK1, RRM1, PUM2, EPB41L5, FBXO42, UBXN7, CBL, DNMT3A, GLIS3, NSD3, RNF19A, MAPK8, METTL16,
PACSIN2, DNM1, XPO1, STX8, UGP2, NAA25, PHF21A, POLE, TACC2, FTO, STIM1, POTEF, BRAF, PDE8A, RNPS1, KDM2B, ACBD6, TFPI, TP63, REV3L, ABCC1, CAMK2D, BTBD7, RPS19, UBE2K,
KIFC3, NUP62, MAP4K3, TCF12, ABCC4, TRERF1, CBFB, PLCB4, DPP8, TPX2, SIPA1L3, PLD3, GAPVD1, DOCK5, SLC39A11, HSF1, TRAPPC9, AP2B1, MTA3, ABCC3, EML1, ALDH3A2, PKP4, VSIG10, FAM133B,
TBL1X, INPP4B, OXSR1, SGMS1, MTCL2, TCP11L1, DAD1, RHPN2, BAZ1B, PTPRK, HNF1A, BCLAF1, BMPR2, HDAC8, PLEKHA7, SMOC1, YTHDF3, SQSTM1, CLTC, SPIRE1, YIPF4, ELMO1, MTHFD1L, AP1S3, NFIA,
AHCTF1, FOXP1, PIAS1, HACD1, GON4L, CHD9, CPEB4, GRK3, HGD, TTC28, CLASP1, ST6GAL2, PTGES3, EIF4B, PDE4D, UACA, PDE10A, BRIP1, CPLANE1, BMPR1A, LSM14A, LAMB1, RTF1, LARGE1, AFDN,
LIN52, FBXO11, RSRC2, NRDC, DAPK1, CA12, RPS18, SYNJ2, KANK1, ENTPD6, ARHGAP5, NUP153, PLAUR, LANCL1, CAND1, SLC23A1, HOMER2, PSMB7, FGD4, MCU, KMT5B, MTCL1, AFG2A, TEAD4, ACO2,
APPL2, PRPF3, AAGAB, PHKA2, RUSC2, GPBP1L1, RAB6A, FAF1, AZIN1, SVIL, OSBPL8, SEPTIN9, NRCAM, ALDH1A1, PAK4, PTPN12, CLIP1, OLA1, DNAH14, CRTC1, EGLN1, PRKAG1, UBE2E2, ASAP1, DENND4A,
USP33, ATE1, TRNAU1AP, LRP8, CABLES1, PTEN, PCMT1, NCOA7, SLC35F3, ARHGAP35, VRK2, PNKP, GALNT14, USP34, TMEM135, CYB5B, TRIM37, ATXN2, STAU2, TCF7L2, HIP1, DYNC1H1, NIPBL, ZNF780B, PRPF8,
PRPF38B, FILIP1, MAVS, MACROD2, FHIT, LURAP1L, AXL, BACE2, ZMYM2, SNRNP70, SH3KBP1, SIPA1L1, LIMD1, RALGAPA1, ASXL2, COL4A6, PTK2, TBC1D8, SPAG9, CORO1C, DDB2, YWHAQ, WIPF2, AGAP1, CSTPP1,
GNAS, GPATCH8, LLGL2, ITGB5, NEDD4, USP36, MEGF9, ARHGEF28, GSK3B, RBFOX3, CD81, TCERG1, MAN2C1, BAIAP2L1, MEIS3, ZC3HAV1, SYT1, AUTS2, NEDD9, SKP1, RBM6, CXCL5, TSC22D1, NRG1, DLG1,
FRYL, SOS2, IFT43, SUCLG2, UBAP2L, N4BP2L2, CUL1, KIAA1671, ABCB9, CDR2, SMURF2, PLPP1, SMAD6, ACYP2, LRPPRC, ENOSF1, DSCAML1, ZC3H3, ERRFI1, FN1, CEP170, PLEKHH2, SLC7A1, DERA, URB2,
AHNAK, CTNND1, NCOR1, ZSWIM5, DCAF7, GRB2, BABAM2, PSD3, FAF2, PSMF1, ANO6, MPG, KMT2A, IBTK, SRGAP1, RNF145, COPE, MYO1E, TAOK3, PTGR1, ERBIN, PDE3A, HERC2, DCAF6, ACACA,
ETNK1, MAP7, PDS5A, EPHX1, PDE4B, MEIS2, FRMD5, GTF2I, ZFC3H1, SEL1L3, FAM168B, FAM13B, SYNE2, WWC1, PEAK1, ACSL3, KLHDC10, FLVCR1, PPP2CB, CLASRP, PMEPA1, PSAT1, PPIG, CNTNAP3B, BTBD1,
SUSD1, CDC42SE2, NSD1, NR6A1, KDM5B, GMDS, RBM47, R3HDM2, CDKAL1, ADAR, HECTD4, WAPL, POC1B, ARHGAP26, IGSF1, LASP1, CTCF, ZSWIM6, NOP58, LATS1, CCDC91, PDXDC1, TRPM7, SLMAP, CSNK1D,
TRAM2, AOPEP, KCNK6, GEN1, PARD3B, EPB41L4A, NTN4, LIMS1, RSL1D1, CPNE8, ABHD2, JMJD1C, DDX52, CHD7, FAM107B, GNE, NUP155, SLTM, SRPK1, EYA4, IKBIP, SHANK2, ARL15, MIA3, RASA2,
PTPRM, PRPF40B, PTPRA, PLA2G4A, RBPMS, GPC6, PCNX1, NUMB, B4GALT1, TXNRD1, CACNA1D, TKT, FRMD3, GALNT15, KIAA0232, ANKRD17, TRIO, PITPNC1, ITFG2, MRTFA, SESTD1, ZNF518A, DPYSL2, RERE, UNK,
GFPT1, NR2C2, BCL2L1, NFATC2IP, PDZD8, GBE1, PAPPA, RAI14, SIK2, DCBLD2, MCM9, CDC42BPB, MECP2, ACTN4, SPPL2A, WWC2, SH3RF1, BCL2L13, SMG6, RETREG3, HSD17B11, JUP, SH3PXD2B, IGF2BP2, ARHGAP12,
LPGAT1, NFIB, SPIDR, RAP1B, TSLIG1, SLC41A2, ZNF398, UBE2R2, LRMDA, APBB2, PCNX2, FAM222B, PICALM, THSD4, SMAD2, PRIM2, KNOP1, CEP192, PTCD3, CTDSPL, DUSP4, TEAD1, DMXL2, PPIB

Set: A549 TRANYLCYPROMINE 10UM 24H
